Set: R-atenolol-2855
Species: Homo sapiens
Database: Harmonizome dataset CMAP Signatures of Differentially Expressed Genes for Small Molecules
Set type: small molecule perturbation
Association: gene-small molecule associations by differential expression of gene following small molecule perturbation
Measurement: gene expression by microarray

Increased expression (99):
AARSD1, APC, APLP2, ARHGAP35, ARVCF, ATF5, ATP2A2, ATP6V0A4, ATP6V1D, BIN1, CD58, CDKAL1, CFLAR, CHRNB1, CNPY4, COL7A1, CRHR1, DACH1, DAPK2, DIO2, DMXL2, DNAJC4, DSTYK, ECE1, EHBP1L1,
EIF1, ELAVL3, ELSPBP1, EML2, ESR1, EYA3, FGFR1, GNL3L, GREB1, GRIK5, GSN, HFE, HLA-G, IDS, IFT22, IL6ST, IQSEC2, IRS2, ITGB4, KHK, KLF9, KLHL28, LAT2, LMNB1, LOC257152,
LOXL3, MAOB, MED18, MEIS2, NEFL, NME5, NPIPB15, OPA3, OVOL2, PCDHB12, PDCD6, PGGHG, PIEZO2, PMEL, PPFIBP1, PRR14L, RABGAP1, RAD51, RBM19, RND1, RPL7, RWDD3, SFXN3, SMC4, SOX9,
STAG3L1, STK17B, TDRD3, THAP9, TMC6, TMEM53, TMT1A, TNFRSF14, TUT1, UBQLN4, USP36, VAV2, VCPIP1, VEGFA, VPS53, ZC3H7B, ZFP36L1, ZFYVE9, ZNF287, ZNF423, ZNF493, ZNF652, ZNF747, ZNF862

Decreased expression (99):
ZFP36, DBR1, HOXA4, ZNF816, ZNF551, KMT5A, CALCOCO1, TNS2, INF2, LRRC20, CLBA1, CYP1A1, RIN2, SLC22A4, CHKB, OAS3, NOCT, KLHL25, TFF2, WDR33, GNAZ, SYNC, DEAF1, KIF13B, DENND2B,
CLCN2, KRT24, ZNF219, HTR1E, BTF3P12, KLF2, MRPL41, PIM2, DYNC2H1, IFT140, IGFBP6, FOXI1, OSGIN1, ZNF350, DNMT3A, KLK5, TLN1, ZNF639, SPON2, FAM184A, GATB, SGCG, NEIL3, ITPKB, AGPAT2,
SCNN1B, IL4R, MICAL1, TENT5C, ARHGDIG, SMARCD3, VEGFB, STARD5, SMPDL3B, RAD54L2, TRIM36, IPO8, STARD3, EGFL7, TET3, RPL23AP32, LHX6, ARC, PACS1, DDX31, SLC68A1, GIT1, LRRC37A2, CHST8, CAMTA2,
NACA2, TRPV1, ANKFY1, FOSL1, RFXAP, PARP12, H2BC17, TMEM62, ABL2, CCDC121, FARP2, RNASEL, OTUD3, ZNF552, IRF1, PLCXD1, LZTS3, SMPD2, C1orf159, IFT81, PLA2G3, KANSL1L, ERCC6, SDC3
